Gene set: Escherichia coli infection of the central nervous system C1320188 mouse GSE3253 sample 341
Species: Mus musculus
Database: Enrichr library Disease Perturbations from GEO
Study: GSE3253
Set type: genes differentially expressed in disease samples or models against controls
Resource: http://www.ncbi.nlm.nih.gov/geo/

Up-regulated or higher (375):
Elmod1, Gbp3, Pcdhga10, Bnip3, Icam1, Actg1, Cnbp, B2m, Resp18, Rhou, Cebpd, Ifitm1, Vip, Prepl, Azin1, Ddn, Cmip, Polr2g, Gvin1, Alad, Selenop, Txnip, D430019H16Rik, Xdh, Taf9-ps,
Astn1, 1500011B03Rik, Ccndbp1, Cxcl14, Arl6ip1, Rsad2, Tma7, Selenom, Cst3, Zbtb16, Trank1, Tns3, Fkbp5, Map2k1, Ifi47, Magee1, Scg3, Nrros, Irgm1, Mt3, Rpl18a, Cplx2, Fam107a, Ap2m1, Clip3,
Tubb4a, Mt1, Gm8225, Tmbim6, Laptm4a, Plin4, Tsc22d4, Ranbp9, Pdk4, Serpina3n, Spock2, Ghitm, Gfap, Gm19439, Cisd1, Mcl1, Ncdn, Clstn1, Lgals9, Ppp3r1, Ssr3, Igip, Klhl9, Dync1h1, Enpp5,
Trim32, Glul, 1200015M12Rik, Tmem252, Tsc22d3, Atp6v0e, Ier3, Ndrg2, Selenow, Fmnl2, Rpl7a, Mt2, Socs3, Akr1a1, Ackr1, Id2, Pnp, Akap12, Sv2b, Adamts1, F3, Rpl4, Hnrnpk, Rap1gap, Ccl12,
Pcsk1n, Klf15, Vps28, Atp5f1b, Cdkn1a, Psmd8, Bhlhe22, Agt, Dync1i2, Errfi1, Mpc1, Gbp2b, Gm13430, Smim3, Kifc2, Rpl17-ps9, Isg20, Pnp2, Iigp1, Celf5, Tuba1a, Itpk1, Gpm6a, Atp5pd, Psmc5,
Snx1, Nckap1, Picalm, Gbp7, Mtfp1, Tgtp1, Arrdc3, Nnat, Slc6a1, Rps16-ps2, Cxcl10, Rps7, Sumo2, Papss1, Ndufa9, Rcan2, Cd14, Naca, Atosa, AW549877, Aplp1, Rpl28, Slfn4, Calm1, Dner,
Tppp3, LHFP, Tef, Map1lc3b, Hpcal1, Zkscan16, Gpx1, Capza2, Slc9a6, Rtn3, Cxcl1, Nsmf, Eif4g2, Cracdl, Lrrc58, Pea15a, Srsf5, Sult1a1, Basp1, Matr3, Gpx4, Rasgrf1, Pglyrp1, Lcn2, Camk2g,
Spp1, Mgst3, Rps15a, Dnm1, Snx24, Atp6v0d1, S100a9, Arhgap21, Gng3, Skp1, Tmsb10, Eno2, Ctxn1, Trim30a, Gm4076, Atp6v1g2, Scg5, App, H2-L, Ttyh3, Sh3bgrl3, Mgp, Mlf2, 3930401B19Rik, Rpl22l1,
Oas1a, Erdr1x, Glrb, Grb2, Vcam1, Ifitm2, Calm2, Glyr1, Dpysl2, Vsnl1, E430024C06RIK, Gjb6, Rpl32, Eci2, Gbp2, Get3, Rap1gap2, Rapgef2, Fbxl16, Ifit2, Igtp, Rps3a1, Trnp1, Depp1, Eef1a1,
Vamp2, Ly6c1, Synpr, Wipf3, Clic4, Phyhip, ADSS, Actr3, Ifit3, Ampd3, Pim3, Ctss, AW112010, Apod, Ahcyl1, Ndufs3, Vdac1, Lrrc8a, Trappc2, Ywhae, Srgn, Cadps, Gstm5, Pebp1, Stmn3,
Cmpk2, H3f5, Plekhf1, S100a8, Atp6v0e2, Cpe, Nptx1, Dmxl2, Phactr3, Ywhah, Psma2, Jph4, Ttr, Pdk2, Hsbp1, C1qa, Mapk1, Prdx3, Klhl2, Rpl10, A130040M12Rik, Slc17a7, Rpl13, Ndn, Htra1,
Atp6v0c, Cdk17, Trappc2l, Pnma8a, Psmb10, 2610002J23Rik, Reep5, Mrtfa, Ckb, Scn2b, Rtn1, Swi5, GM3601, Fbxl5, Gbp10, Snph, Ppp1cc, Itm2b, Cebpb, Atp1b2, Myo18a, Cox5a, Slc25a33, Tsc22d1, Tecr,
Rack1, Cldn11, Podxl2, Adamts9, Lztr1, Usp22, Stx16, Myl12b, Prkce, Isg15, Iqschfp, Wdr7, Bend6, Iscu, Nrgn, Septin5, Eif4a2, Sgk1, Tpt1, Prickle2, Sptan1, Prmt1, Tmem181b-ps, Pkia, Atp2b2,
Rpl10a, Cxcl11, Tcl1b3, Col4a1, Rnf187, Rogdi, Psme1, Fcgr3, Usp18, Slitrk1, Gnb1, Prg4, Atp1a3, Nptn, Tgm2, Ctsd, Gadd45g, Fus, Ankrd13a, BC094435, Ifitm3, Ly6a, Ifit1, Polr3e, H2-K1,
Mal, LOC100048552, LOC100503721, Rhob, Ifih1, Camk2n1, Prkar1b, Zfp36, Ptgds, Syt1, Cyp46a1, Atp5pb, Cyc1, Cend1, Pfn1, Klf9, Atp5f1d, Cd200, Gm12191, Slc25a23, Ddit4, Crtam, Nfkbia, 1200016E24RIK, Pfn2

Down-regulated or lower (225):
Pkp4 Rps25 Nsfl1c Serf2 Scg2 Slco1a4 Rps15 Slc25a3 Atp6v1a Itm2a Hspa5 GM19420 Rplp1 Fth1 Osbpl8 Dusp1 Eef1g Rgs7bp Pvalb Klc1 Atp1b1 Rpn1 Id3 Fau Rps6-ps4
P2ry12 Kif5a Zic1 Pltp Gm10269 Itm2c Hmgb1 Gng11 Fbxo33 Arc Gapdh Purb GM19558 Nrn1 Penk Ero1a Cck Gm6788 Prex1 Rps17 Fos Rpl35a Itpr1 Slc1a2 Cox6c
Rhoq Ndufa13 Prpf19 Mid1ip1 Rps21 Chchd2 Ndufv3 Luc7l3 Sesn3 Mdh2 Tmsb4x Rpl27a Ndufs5 Rps23 Pgam1 Jcad Rps28 Elovl5 Rgs2 Dnajb14 Snrk Nrep Slc22a17 Map1b Hectd1
Malat1 Gm6402 Fkbp8 Rpl37rt Gm16374 Tuba4a Peg3 Dusp14 Rgs4 Sptbn1 Gm2710 Rps14 Atp5mk Ndufa6 Syne1 Rpl21 Atp5me Psma4 Dynll1 Hacd3 Ampd2 E430010N07Rik Rpl31-ps12 Ppp2r2c Cox8a
DXErtd242e Mbp Cdk2ap1 Fez1 Gnb2 Ftl2-ps Pllp Hbb-b1 Hsp90ab1 Hnrnpu Vcp Arf1 Hycc2 Dek Ddx3x Stau2 Meg3 Selenok Pisd-ps1 Zc3h15 Mrpl18 Gm10221 Egr1 Gm10268 Srrm2
Cox6b1 Fbxw7 Kif5c Kif5b Rpl38 Chchd10 Cldn5 Nuak1 Rpl41 Evi5 Sst Fkbp2 Oaz1-ps Cop1 Qdpr Rps27rt Pcbp1 Gars1 Ttc3 LOC100044627 Gm3150 Srp54a Ago2 Atp5if1 Bsg
Cxxc5 Tceal9 Stmn1 Pdap1 Atp5mj Bglap2 Elavl2 Mrfap1 Atp2b1 Sox2 Rpl23 Manf Fam81a Trf Rpl26 Rab6a Rpl3 Snhg8 Hcn1 Uba52 Cox6a1 Apoe C330006P03Rik Cnp Rtn4
Pcp4 Nr4a1 Pja2 Mapk10 Gap43 Chgb Ptma Rheb Snx3 Npepps Ppp2r1a Foxg1 Capns1 Slco1c1 Hsp90aa1 Elp2 Ndufb11 Atp5mc3 Ubb-ps Cxcl12 Gm10335 Stmn2 H2bc13 Rpl36al Rpl27
Actb Atp5pf Cadm4 Rpl13a Lamp1 Rps26 Ca2 Tspan13 Ina Enc1 Uqcrh Dusp6 Hba-a1 Rps29 Aqp4 Hsph1 Ndufa2 Fabp7 Mup7 Vgf Egr3 Tbcb Hint1 Rpl23a Hspa8
